# LJP005 MDAMB231 3H-erlotinib-10

Organism: Homo sapiens
Source: Enrichr library LINCS L1000 Chem Pert
Set type: genes differentially expressed after treatment with a drug or compound
Resource: https://clue.io/

Up-regulated or higher (42):
- REEP1 (receptor accessory protein 1)
- DDIT3 (DNA damage inducible transcript 3)
- ZIC1 (Zic family zinc finger 1)
- MGP (matrix Gla protein)
- SLC1A4 (solute carrier family 1 member 4)
- SEL1L3 (SEL1L family member 3)
- IGLV1-40 (immunoglobulin lambda variable 1-40)
- SLC27A2 (solute carrier family 27 member 2)
- IGKV4-1 (immunoglobulin kappa variable 4-1)
- CLU (clusterin)
- DDIT4 (DNA damage inducible transcript 4)
- PBX1 (PBX homeobox 1)
- IGLJ3 (immunoglobulin lambda joining 3)
- ARHGEF2 (Rho/Rac guanine nucleotide exchange factor 2)
- PLIN2 (perilipin 2)
- CD9 (CD9 molecule)
- SLC38A1 (solute carrier family 38 member 1)
- CXCL9 (C-X-C motif chemokine ligand 9)
- IGHM (immunoglobulin heavy constant mu)
- ADGRG2 (adhesion G protein-coupled receptor G2)
- PTP4A1 (protein tyrosine phosphatase 4A1)
- PEX11A (peroxisomal biogenesis factor 11 alpha)
- IGLV3-19 (immunoglobulin lambda variable 3-19)
- ADIRF (adipogenesis regulatory factor)
- HMGCS2 (3-hydroxy-3-methylglutaryl-CoA synthase 2)
- HERPUD1 (homocysteine inducible ER protein with ubiquitin like domain 1)
- EMP1 (epithelial membrane protein 1)
- USP6NL (USP6 N-terminal like)
- TFF1 (trefoil factor 1)
- PHGDH (phosphoglycerate dehydrogenase)
- ATF3 (activating transcription factor 3)
- TSC22D3 (TSC22 domain family member 3)
- RNASE6 (ribonuclease A family member 6)
- CHAC1 (ChaC glutathione specific gamma-glutamylcyclotransferase 1)
- ASNS (asparagine synthetase (glutamine-hydrolyzing))
- SOX9 (SRY-box transcription factor 9)
- PHLDA1 (pleckstrin homology like domain family A member 1)
- S100P (S100 calcium binding protein P)
- RTN1 (reticulon 1)
- TMEM176B (transmembrane protein 176B)
- TMEM47 (transmembrane protein 47)
- MARCKSL1 (MARCKS like 1)

Down-regulated or lower (33):
- ALDH1A2 (aldehyde dehydrogenase 1 family member A2)
- CA12 (carbonic anhydrase 12)
- CDC25A (cell division cycle 25A)
- CXCL1 (C-X-C motif chemokine ligand 1)
- CYP1B1 (cytochrome P450 family 1 subfamily B member 1)
- CYP51A1 (cytochrome P450 family 51 subfamily A member 1)
- DDX3Y (DEAD-box helicase 3 Y-linked)
- EFHD1 (EF-hand domain family member D1)
- EIF1AY (eukaryotic translation initiation factor 1A Y-linked)
- ERBB4 (erb-b2 receptor tyrosine kinase 4)
- FABP4 (fatty acid binding protein 4)
- GNAI1 (G protein subunit alpha i1)
- HMGCR (3-hydroxy-3-methylglutaryl-CoA reductase)
- HMGCS1 (3-hydroxy-3-methylglutaryl-CoA synthase 1)
- HOXA10 (homeobox A10)
- HSPA2 (heat shock protein family A (Hsp70) member 2)
- KDM5D (lysine demethylase 5D)
- LAMC1 (laminin subunit gamma 1)
- LSS (lanosterol synthase)
- MLLT11 (MLLT11 transcription factor 7 cofactor)
- MSMO1 (methylsterol monooxygenase 1)
- NISCH (nischarin)
- PDLIM5 (PDZ and LIM domain 5)
- PGGHG (protein-glucosylgalactosylhydroxylysine glucosidase)
- PI3 (peptidase inhibitor 3)
- POLG2 (DNA polymerase gamma 2, accessory subunit)
- PRAME (PRAME nuclear receptor transcriptional regulator)
- RPS4Y1 (ribosomal protein S4 Y-linked 1)
- SEMA3C (semaphorin 3C)
- SFRP1 (secreted frizzled related protein 1)
- SH3BGRL (SH3 domain binding glutamate rich protein like)
- SQLE (squalene epoxidase)
- USP9Y (ubiquitin specific peptidase 9 Y-linked)
